Gene set: Dabrafenib_NCI-H23
Species: Homo sapiens
Database: Harmonizome dataset Tahoe Therapeutics Tahoe 100M Perturbation Atlas
Description: Dabrafenib perturbation in NCI-H23 cell line (Tahoe Therapeutics)
Set type: drug perturbation
Association: gene-drug perturbation associations by differential expression of gene following drug perturbation
Measurement: gene expression by RNA-seq

Increased expression (100):
- AKAP12 (A-kinase anchoring protein 12)
- MCL1 (MCL1 apoptosis regulator, BCL2 family member)
- HSP90AB1 (heat shock protein 90 alpha family class B member 1)
- ERRFI1 (ERBB receptor feedback inhibitor 1)
- ITPR2 (inositol 1,4,5-trisphosphate receptor type 2)
- VIM (vimentin)
- PABPC1 (poly(A) binding protein cytoplasmic 1)
- PYGL (glycogen phosphorylase L)
- HNRNPA1 (heterogeneous nuclear ribonucleoprotein A1)
- GRAMD1B (GRAM domain containing 1B)
- EEF2 (eukaryotic translation elongation factor 2)
- EIF4G3 (eukaryotic translation initiation factor 4 gamma 3)
- THSD4 (thrombospondin type 1 domain containing 4)
- KPNA4 (karyopherin subunit alpha 4)
- ATP11A (ATPase phospholipid transporting 11A)
- MYH9 (myosin heavy chain 9)
- XPOT (exportin for tRNA)
- ITGB1 (integrin subunit beta 1)
- ZSWIM6 (zinc finger SWIM-type containing 6)
- LOXL2 (lysyl oxidase like 2)
- RPS27 (ribosomal protein S27)
- MDGA2 (MAM domain containing glycosylphosphatidylinositol anchor 2)
- AGAP1 (ArfGAP with GTPase domain, ankyrin repeat and PH domain 1)
- HNRNPA2B1 (heterogeneous nuclear ribonucleoprotein A2/B1)
- PDE4D (phosphodiesterase 4D)
- GNB1 (G protein subunit beta 1)
- ANKRD11 (ankyrin repeat domain 11)
- KRT18 (keratin 18)
- STC1 (stanniocalcin 1)
- CTTN (cortactin)
- RPL19 (ribosomal protein L19)
- SMAD3 (SMAD family member 3)
- RPS12 (ribosomal protein S12)
- DOCK5 (dedicator of cytokinesis 5)
- PLEC (plectin)
- SFPQ (splicing factor proline and glutamine rich)
- PPP6R3 (protein phosphatase 6 regulatory subunit 3)
- TLN1 (talin 1)
- SVIL (supervillin)
- TPI1 (triosephosphate isomerase 1)
- AFF3 (ALF transcription elongation factor 3)
- HSPA8 (heat shock protein family A (Hsp70) member 8)
- FBXO11 (F-box protein 11)
- RAB7A (RAB7A, member RAS oncogene family)
- POLR2A (RNA polymerase II subunit A)
- TPM3 (tropomyosin 3)
- HSPA9 (heat shock protein family A (Hsp70) member 9)
- SHANK2 (SH3 and multiple ankyrin repeat domains 2)
- HOMER1 (homer scaffold protein 1)
- IGF1R (insulin like growth factor 1 receptor)
- SMURF2 (SMAD specific E3 ubiquitin protein ligase 2)
- GFPT1 (glutamine--fructose-6-phosphate transaminase 1)
- ELL2 (elongation factor for RNA polymerase II 2)
- DDIT3 (DNA damage inducible transcript 3)
- PITPNC1 (phosphatidylinositol transfer protein cytoplasmic 1)
- DNAJA1 (DnaJ heat shock protein family (Hsp40) member A1)
- AEBP2 (AE binding protein 2)
- KCNMA1 (potassium calcium-activated channel subfamily M alpha 1)
- EXOC4 (exocyst complex component 4)
- ARPC2 (actin related protein 2/3 complex subunit 2)
- FMNL2 (formin like 2)
- SLC38A2 (solute carrier family 38 member 2)
- EEF1G (eukaryotic translation elongation factor 1 gamma)
- YWHAE (tyrosine 3-monooxygenase/tryptophan 5-monooxygenase activation protein epsilon)
- HIVEP2 (HIVEP zinc finger 2)
- ITGA2 (integrin subunit alpha 2)
- RERE (arginine-glutamic acid dipeptide repeats)
- GOLGB1 (golgin B1)
- CDK17 (cyclin dependent kinase 17)
- SESN2 (sestrin 2)
- YARS1 (tyrosyl-tRNA synthetase 1)
- HNRNPU (heterogeneous nuclear ribonucleoprotein U)
- EPAS1 (endothelial PAS domain protein 1)
- EXT1 (exostosin glycosyltransferase 1)
- RPL37 (ribosomal protein L37)
- UBR4 (ubiquitin protein ligase E3 component n-recognin 4)
- DNAJC5 (DnaJ heat shock protein family (Hsp40) member C5)
- MARS1 (methionyl-tRNA synthetase 1)
- SHB (SH2 domain containing adaptor protein B)
- PMEPA1 (prostate transmembrane protein, androgen induced 1)
- SCD (stearoyl-CoA desaturase)
- PTPN12 (protein tyrosine phosphatase non-receptor type 12)
- SQSTM1 (sequestosome 1)
- NFAT5 (nuclear factor of activated T cells 5)
- YWHAB (tyrosine 3-monooxygenase/tryptophan 5-monooxygenase activation protein beta)
- SLC9A1 (solute carrier family 9 member A1)
- MYO10 (myosin X)
- NFE2L1 (NFE2 like bZIP transcription factor 1)
- PTP4A2 (protein tyrosine phosphatase 4A2)
- ACTN1 (actinin alpha 1)
- RPS4X (ribosomal protein S4 X-linked)
- RPS3 (ribosomal protein S3)
- TRIP12 (thyroid hormone receptor interactor 12)
- HYOU1 (hypoxia up-regulated 1)
- ATG7 (autophagy related 7)
- EIF1 (eukaryotic translation initiation factor 1)
- SPTAN1 (spectrin alpha, non-erythrocytic 1)
- RPL37A (ribosomal protein L37a)
- SND1 (staphylococcal nuclease and tudor domain containing 1)
- MAGEA4 (MAGE family member A4)

Decreased expression (100):
- GAPDH (glyceraldehyde-3-phosphate dehydrogenase)
- TFPI2 (tissue factor pathway inhibitor 2)
- POTEF (POTE ankyrin domain family member F)
- TOP2A (DNA topoisomerase II alpha)
- YBX3 (Y-box binding protein 3)
- PFN1 (profilin 1)
- RTN4 (reticulon 4)
- CENPF (centromere protein F)
- EML4 (EMAP like 4)
- MKI67 (marker of proliferation Ki-67)
- BBX (BBX high mobility group box domain containing)
- ANKRD12 (ankyrin repeat domain 12)
- PHIP (PHIP subunit of CUL4-Ring ligase complex)
- SMC4 (structural maintenance of chromosomes 4)
- ZNF292 (zinc finger protein 292)
- WSB1 (WD repeat and SOCS box containing 1)
- PNPT1 (polyribonucleotide nucleotidyltransferase 1)
- KCNQ5 (potassium voltage-gated channel subfamily Q member 5)
- NUCKS1 (nuclear casein kinase and cyclin dependent kinase substrate 1)
- SDK1 (sidekick cell adhesion molecule 1)
- TMEM165 (transmembrane protein 165)
- WDPCP (WD repeat containing planar cell polarity effector)
- ZBTB20 (zinc finger and BTB domain containing 20)
- ADGRG6 (adhesion G protein-coupled receptor G6)
- KMT2E (lysine methyltransferase 2E (inactive))
- MIS18BP1 (MIS18 binding protein 1)
- DIAPH3 (diaphanous related formin 3)
- CCNL1 (cyclin L1)
- ANKRD28 (ankyrin repeat domain 28)
- ARID2 (AT-rich interaction domain 2)
- PTMA (prothymosin alpha)
- LATS2 (large tumor suppressor kinase 2)
- RBM25 (RNA binding motif protein 25)
- SBF2 (SET binding factor 2)
- CAPZA1 (capping actin protein of muscle Z-line subunit alpha 1)
- XPO1 (exportin 1)
- CBX3 (chromobox 3)
- ATXN1 (ataxin 1)
- DLGAP5 (DLG associated protein 5)
- SMCHD1 (structural maintenance of chromosomes flexible hinge domain containing 1)
- TAPBP (TAP binding protein)
- ANLN (anillin, actin binding protein)
- GOLGA4 (golgin A4)
- GNAS (GNAS complex locus)
- SCAF11 (SR-related CTD associated factor 11)
- DEK (DEK proto-oncogene)
- BRWD3 (bromodomain and WD repeat domain containing 3)
- MNAT1 (MNAT1 component of CDK activating kinase)
- SRPK2 (SRSF protein kinase 2)
- RSF1 (remodeling and spacing factor 1)
- CENPE (centromere protein E)
- TAS2R14 (taste 2 receptor member 14)
- THOC2 (THO complex subunit 2)
- SEPTIN7 (septin 7)
- PTEN (phosphatase and tensin homolog)
- WDR45B (WD repeat domain 45B)
- IGF2 (insulin like growth factor 2)
- ACTG1 (actin gamma 1)
- RBPJ (recombination signal binding protein for immunoglobulin kappa J region)
- QKI (QKI, KH domain containing RNA binding)
- SRRM1 (serine and arginine repetitive matrix 1)
- PPP1R12A (protein phosphatase 1 regulatory subunit 12A)
- PRKRIP1 (PRKR interacting protein 1)
- MED13L (mediator complex subunit 13L)
- BSG (basigin (Ok blood group))
- PPIG (peptidylprolyl isomerase G)
- RPS15 (ribosomal protein S15)
- TPX2 (TPX2 microtubule nucleation factor)
- NKTR (natural killer cell triggering receptor)
- CBFA2T2 (CBFA2/RUNX1 partner transcriptional co-repressor 2)
- CCDC88A (coiled-coil and HOOK domain protein 88A)
- SINHCAF (SIN3-HDAC complex associated factor)
- SGO2 (shugoshin 2)
- RPS21 (ribosomal protein S21)
- IFIH1 (interferon induced with helicase C domain 1)
- RAD51B (RAD51 paralog B)
- TMPO (thymopoietin)
- RLF (RLF zinc finger)
- CEP192 (centrosomal protein 192)
- AP2B1 (adaptor related protein complex 2 subunit beta 1)
- RYR3 (ryanodine receptor 3)
- KTN1 (kinectin 1)
- TFG (trafficking from ER to golgi regulator)
- R3HDM1 (R3H domain containing 1)
- PPP2R2A (protein phosphatase 2 regulatory subunit Balpha)
- BUB1 (BUB1 mitotic checkpoint serine/threonine kinase)
- ZNF654 (zinc finger protein 654)
- RIGI (RNA sensor RIG-I)
- BMP5 (bone morphogenetic protein 5)
- NLGN1 (neuroligin 1)
- RSRC1 (arginine and serine rich coiled-coil 1)
- ZFP36L1 (ZFP36 like 1 zinc finger CCCH-type)
- ANP32E (acidic nuclear phosphoprotein 32 family member E)
- KNL1 (kinetochore scaffold 1)
- TNPO3 (transportin 3)
- STXBP3 (syntaxin binding protein 3)
- LUC7L3 (LUC7 like 3 pre-mRNA splicing factor)
- COL4A5 (collagen type IV alpha 5 chain)
- PPP1CC (protein phosphatase 1 catalytic subunit gamma)
- PNISR (PNN interacting serine and arginine rich protein)
